Silenced gene: ITGB1BP2
Species: Homo sapiens
Database: CM4AI KOLF21J CRISPRi Gene Perturbation Atlas, Harmonizome

Up-regulated genes (221):
DNAH12, OLIG3, C20orf202, DLX4, GPR62, POU4F1, PLA2G4D, TAL2, LOC124906010, SLC38A11, SLC12A3, SIGLEC10, TMEM82, CEP295NL, HLA-DQA1, CIMAP1B, DRC1, HOXC6, RASD2, H1-6, FAT2, POGLUT3, TBX3, SPATA46, VCX3B,
CIST1, GPATCH2, ANGPTL4, AADACL3, GBX1, MAP1LC3C, KLHL6, REEP1, BARHL2, SOSTDC1, GASK1B, THBD, TMEM31, DESI2, LHX6, GPER1, ANKRD33, NPTXR, CARNS1, ERVW-1, OR10G7, CLEC20A, TET3, ENTPD3, ELOA2,
ACTRT1, SCNN1G, INSRR, OR1C1, UPK3A, ARL13A, TMEM86B, LRRC32, VRK2, MPC2, LRRTM4, MUCL3, TMPRSS12, IGFL4, SOST, MEIG1, RHAG, TBL2, FOLR1, ACAN, SMLR1, SCIMP, IMPG2, OR6B1, NYX,
MUSK, DGAT2L6, F11, PDE1B, EVPL, ART3, CHUK, DACT2, BTC, CLCNKA, CLNK, PCDHB11, NSFL1C, METTL27, CASQ2, MCMBP, C15orf62, RNF168, ARL14EPL, FAAH, FMR1NB, CARD19, ADRA1A, CDC123, NR5A1,
KHK, ITPRID1, KRTAP5-5, PLIN2, GPR146, RIC1, DRC5, HEPN1, CLEC6A, SLC2A2, TGM7, ABCA8, TNN, TSPAN10, ATP6V0D2, EI24, CXCL1, SMPD3, GOLGA6B, SLC4A1, ZNF703, C3orf85, MEN1, EFCAB12, TBX1,
FMOD, ADAM12, GPR135, SERPINA11, PTPN21, HAO2, ASIC4, JAML, IL12RB1, GBP3, CHST2, OR2A5, BAIAP3, ASIC3, NIPAL4, ENKUR, TGFB3, PCDHB6, GPRC5A, HDAC2, SCRT1, KIF13A, CCR8, DCLRE1B, CACNG2,
OCM2, N4BP2L2, NUP37, TGM4, SGCA, FCRLB, ALX1, GRIN1, RNASEL, HAMP, TBX15, GAD1, PRRT1, LRRC70, KCNN4, PLEKHG7, MLLT1, RRM2B, NDST2, THTPA, FOXG1, SPEF1, LST1, PRDM12, HTRA4,
RTL9, TMPPE, FAM186A, AGTR1, RMI1, CDH5, OAS3, COX6B2, PNPLA1, CSNK1E, HEPACAM, MYADML2, STYK1, TP63, GPR20, CATSPERZ, SLC38A8, TMEM176B, AKR1B15, FZD1, DUOX2, PF4, ACTL8, ZBTB9, LONRF3,
TRPC7, GNAT3, FOSB, MICAL2, FAM186B, ITGBL1, TSPYL6, SORBS1, NEUROD4, PSORS1C1, CRYBA1, SAG, SLC10A6, IER5L, OR52N2, LY6K, ARSA, BTNL2, MEIS1, LMOD3, PTH1R
